Organism: Homo sapiens
Source: Harmonizome dataset LINCS L1000 CMAP CRISPR Knockout Consensus Signatures
Set type: gene perturbation
Association: gene-gene associations by differential expression of gene A following perturbation of gene B
Measurement: gene expression by L1000 assay

Increased expression (249):
XIC, SFRP1, FABP4, G0S2, SMC1A, TSPYL5, S100A8, ITGA6, TBC1D31, XPO7, CHRDL1, KRT15, PPL, CYP1B1, CXCL12, FHL1, IGFBP5, SUPV3L1, CCL19, GZMB, LGALS3BP, ADIPOQ, NR2F2, GNG11, FN1,
LYZ, GZMA, COL6A3, SLIT2, MXRA7, LAMB1, ADH1B, SEMA3C, DYNLL1, TNS1, TGM2, PRF1, CRISP3, LEF1, FSTL1, PLIN1, SORBS1, GSAP, MYBL1, SRPX, S100A9, PLS3, CD36, QPCT, C2CD5,
GZMK, TRIB2, PDGFRL, IL7R, TFPI, CCL5, PFKM, KRT14, SERPINF1, LDB2, PRKAR2B, RARRES2, PPP1R1A, KRT13, SPOCK1, SVIL, CCDC92, PLBD1, COL4A1, TSPAN4, AOC3, ALDH1A2, DPT, ZMIZ1, ISL1,
PKIA, SFRP4, LUM, CAPRIN2, ANK2, PROM1, DPYD, PKP1, NFATC3, GABRP, RGS4, TGFBR3, C1S, RNPS1, FABP5, P2RX5, NELL2, GPNMB, ZNF185, SPRR3, GPI, CTSC, CRABP2, C1R, HLA-DPA1,
FBLN1, GSTA4, ACSL1, RNF130, LPIN1, IL1RN, CD8A, PTGER3, MPDZ, AKAP9, TBC1D4, PCOLCE2, DLD, TNFRSF21, FOXJ3, CD9, ITGB1BP1, HSPH1, ENO2, GEM, PLEKHA5, SLC7A1, SERPING1, SLC24A3, COL5A1,
COBLL1, ADIPOR2, FKBP11, CHI3L1, SORBS2, S100A11, CCNA2, APOD, CILP, CPVL, MGP, SYNE1, CKAP2, MMP2, OSBPL1A, TAF2, MMP9, NEAT1, NELL1, DDX3X, PALLD, SNTB2, PTGER4, MSN, ANPEP,
RAD51AP1, FCN1, MBL2, NIBAN1, POSTN, SCUBE2, SCPEP1, GOLGA8A, ITGAM, WWC3, DNM1L, ECHDC3, DNAJA3, HK2, SPRY2, INHBA, FCGR3B, UAP1, RRN3, ADRA2A, RHBDF1, LY6E, SNCA, H1-0, SNX1,
LCP1, NKG7, DNAJB6, FLNA, COL5A2, C7, PHLDA1, CTSZ, TRIM29, FGF13, NDC80, HAT1, ACKR1, MAN1C1, KLK11, PPBP, SLC16A7, VPS13B, GNG12, PLAG1, MTHFD1, VIM, KRT6A, DBF4, TRRAP,
TUBA1A, XCL1, LOXL2, GULP1, PKN2, HNRNPH2, JCHAIN, CMAS, ARG2, MDFIC, ACOT7, MICU2, KCNAB2, AMOTL2, PSCA, DST, WASF3, RASGRP1, GOLGA8H, S100A12, PIKFYVE, SYNM, STAT6, BGN, SPRR1B,
HNRNPA3, EFEMP1, DMXL2, PTCH1, COL4A2, RASA4, HERC6, FAXDC2, ABCC1, GZMH, ASAP2, PXDN, AKR1C2, ATAD2, CDH4, TUSC3, CD320, LPIN2, C1QB, GABBR1, OGN, CLIC2, ATP6V1D, MPP1

Decreased expression (250):
RPS4Y1, CRIP1, KDM5D, EIF1AY, MAP7, ALCAM, ZNF395, CAMK2N1, DDX3Y, RAB11FIP1, SNAP25, PRPF4, E2F2, HAL, PIP, RPS5, BIK, EREG, GPM6A, EIF3I, PTBP3, TIMM9, SIK1, MYCBP, CEMIP,
PMP2, AQP4, CLNS1A, SPON1, NR4A2, TMEM50B, CASP10, HEY1, TSPAN8, FABP1, EGLN3, HOMER3, SLC26A3, AGT, ACAA1, TEX10, GRIA2, EVI2A, RPS14P3, UGT2B17, SCAND1, MARCKS, PAK1, NSA2, CYBRD1,
KRT20, MDK, GFAP, SELENOP, SLC39A8, SLC39A6, CYP2J2, ABCG2, LINC00623, ADH5, ARMCX6, HP, CGA, SGCB, TAGLN2, SCGB1A1, CASP2, PWP1, FGFR1, HOXB7, PDE4B, NDUFB1, IER5, STX12, ZBTB35,
REEP5, GAB2, RPL14, SERPINA3, NAT1, FOSB, MYRF, HILPDA, EAF2, MEF2C, SELENOW, ZNF189, ZNF721, UBE2E1, DHRS9, GUCY2C, POLE3, MED28, VSNL1, ENOPH1, EDF1, ATP5MG, KLK7, EIF5A, RPL29,
SLC7A11, PAQR6, MARCHF6, DDX11, NSFL1C, QDPR, MARCKSL1, STXBP6, MRPS30, MSX1, ZIC1, LSM1, UXT, ID3, HINT1, CNR1, AP1M2, EXOC3, ENTPD1, MYB, DCTN3, EPHA4, ING2, EFNA1, GRAMD2B,
LAPTM4B, CXCL5, NXT1, ERGIC3, SRPRB, LORICRIN, RPS8, AHCY, MMP10, SEC61B, PSMA6, PRKAG2, KLHDC8A, COMMD3, EIF5, KLK8, IVNS1ABP, RFK, ATP5MC2, HSDL2, PFDN5, CAMLG, SSR2, CRK, STMN2,
PDLIM1, SNRPB, MAP2K6, TNFSF10, EMX2, MGST2, CXCL8, SLC25A46, CARTPT, KIF3B, F2RL1, RPS9, SCGB2A1, RGCC, ILK, TXN, SLC2A5, RCAN2, SLC12A2, ARNT2, PIEZO2, BSPRY, HOXB6, NLGN4X, ASS1,
SLC15A2, ATP2B1, BAALC, HSPA8, CLDND1, CYB5A, LPAR1, ITIH2, WDR91, FST, MOG, TFF1, DCUN1D4, YTHDF1, NNMT, SV2A, EEF1D, GUSBP3, CCNB1IP1, INHBB, RPL15, ADAM28, GOLPH3, NEDD9, CLU,
GJA1, TCIM, USP9Y, RACK1, APOC2, MXRA5, PSMD4, SNHG32, PNOC, SOD1, COPA, MOBP, DHRS7, CNIH1, RELB, ZDHHC14, WWC1, RRP12, HMGCS2, PON2, NTRK2, AKR1B10, OLIG2, ATP6V1G1, SLC6A3,
RIOX2, SAR1B, MYO1B, PLIN3, ACOT9, CDC42, HEBP2, PREB, SLC34A2, PAX6, GATA4, RAB4A, IFT46, ATP8B1, ITPA, GNG7, ARL1, NDUFB2, PSMB7, SI, MYO6, TXNL1, CCNI, EEF1A2, ATP10B

Gene list: MMP20
matrix metallopeptidase 20. Proteins of the matrix metalloproteinase (MMP) family are involved in the breakdown of extracellular matrix in normal physiological processes, such as embryonic development, reproduction, and tissue remodeling, as well as in disease processes, such as arthritis and metastasis. Most MMP's are secreted as inactive proproteins which are activated when cleaved by extracellular proteinases. The protein encoded by this gene degrades amelogenin, the major protein component of dental enamel matrix, and thus thought to play a role in tooth enamel formation. A mutation in this gene, which alters the normal splice pattern and results in premature termination of the encoded protein, has been associated with amelogenesis imperfecta. This gene is part of a cluster of MMP genes located on chromosome 11q22.3. [provided by RefSeq, Aug 2011] (NCBI Entrez Gene Database, 9313)
Link: https://ncbi.nlm.nih.gov/gene/9313
